trichostatin A-4436
Homo sapiens, Harmonizome dataset CMAP Signatures of Differentially Expressed Genes for Small Molecules

Set type: small molecule perturbation
Association: gene-small molecule associations by differential expression of gene following small molecule perturbation
Measurement: gene expression by microarray

Increased expression (100):
ANGPTL4, CDK20, RGS4, AQP3, TPPP, DYRK3, STC1, STON1, RPS4Y1, KIAA0513, KCNJ2, CDKN2D, SYNE3, ODF2, SH3GL3, MLLT3, LIFR, GMPR, CCDC68, ZFP36, SELENOP, KLHL25, LRIG1, ASMTL, KIF13B,
ABCG1, RAB11FIP1, ABTB2, MYBL1, CTH, CPM, USP29, CDKN1A, VIPR1, TCF3, PLPPR4, BAMBI, RGL1, CDC42EP3, GRK5, CCN1, RGCC, BMP6, CRISPLD2, MERTK, NEAT1, NHERF1, EPHB3, TNFAIP3, TRIM36,
HAP1, STOM, THEMIS2, DUSP5, TOM1L2, MAPRE2, VWA5A, ARG2, ST3GAL5, ELOVL4, CXCR4, EGR2, HOXA1, SLC30A1, MAK, PDE4DIP, DENND3, KCNH2, OASL, TUBB2B, LMCD1, DUSP10, PTK2B, AGTR1, KIF5C,
SYT1, CITED1, DNAJC12, SERPINI1, KIAA0930, TAOK3, PRKAR2B, TUFT1, CADM1, CORO1A, MAP2, UBR2, TTC21B, CFAP69, ABAT, CCN2, FABP4, RAI2, ITGA7, SYT11, AASS, PCDH7, MSX2, MAP3K13, TJP3

Decreased expression (99):
- GMEB1 (glucocorticoid modulatory element binding protein 1)
- LPAR1 (lysophosphatidic acid receptor 1)
- LY6G5C (lymphocyte antigen 6 family member G5C)
- SMYD5 (SMYD family member 5)
- MRM1 (mitochondrial rRNA methyltransferase 1)
- NFKBIL1 (NFKB inhibitor like 1)
- UNKL (unk like zinc finger)
- RBM4B (RNA binding motif protein 4B)
- METTL8 (methyltransferase 8, tRNA N3-cytidine)
- TIMM50 (translocase of inner mitochondrial membrane 50)
- TSSC4 (tumor suppressing subtransferable candidate 4)
- GABPA (GA binding protein transcription factor subunit alpha)
- SERPINB8 (serpin family B member 8)
- IFIT2 (interferon induced protein with tetratricopeptide repeats 2)
- FJX1 (four-jointed box kinase 1)
- HMGA2 (high mobility group AT-hook 2)
- DHX35 (DEAH-box helicase 35)
- ZBED1 (zinc finger BED-type containing 1)
- ZFHX3 (zinc finger homeobox 3)
- ALKBH4 (alkB homolog 4, lysine demethylase)
- ZNF239 (zinc finger protein 239)
- KAT6B (lysine acetyltransferase 6B)
- ZNF573 (zinc finger protein 573)
- SMAGP (small cell adhesion glycoprotein)
- ENTPD5 (ectonucleoside triphosphate diphosphohydrolase 5)
- CASD1 (CAS1 domain sialic acid O acetyltransferase 1)
- RAP1GAP2 (RAP1 GTPase activating protein 2)
- CHM (CHM Rab escort protein)
- LRFN4 (leucine rich repeat and fibronectin type III domain containing 4)
- MPP3 (MAGUK p55 scaffold protein 3)
- GBX2 (gastrulation brain homeobox 2)
- HSD17B2 (hydroxysteroid 17-beta dehydrogenase 2)
- YY2 (YY2 transcription factor)
- SLC12A8 (solute carrier family 12 member 8)
- TCEAL1 (transcription elongation factor A like 1)
- ZNF675 (zinc finger protein 675)
- FOXA1 (forkhead box A1)
- KEAP1 (kelch like ECH associated protein 1)
- NOD1 (nucleotide binding oligomerization domain containing 1)
- ADNP (activity dependent neuroprotector homeobox)
- TENM4 (teneurin transmembrane protein 4)
- AP5S1 (adaptor related protein complex 5 subunit sigma 1)
- INHBB (inhibin subunit beta B)
- CAND2 (cullin associated and neddylation dissociated 2 (putative))
- MTA2 (metastasis associated 1 family member 2)
- EXOSC10 (exosome component 10)
- GUCY1A1 (guanylate cyclase 1 soluble subunit alpha 1)
- IL7R (interleukin 7 receptor)
- ARHGEF16 (Rho guanine nucleotide exchange factor 16)
- RPIA (ribose 5-phosphate isomerase A)
- CLCF1 (cardiotrophin like cytokine factor 1)
- ZNF358 (zinc finger protein 358)
- TLCD3A (TLC domain containing 3A)
- ZNF532 (zinc finger protein 532)
- LANCL2 (LanC like glutathione S-transferase 2)
- NMI (N-myc and STAT interactor)
- CTCF (CCCTC-binding factor)
- ZNF16 (zinc finger protein 16)
- GABPB1 (GA binding protein transcription factor subunit beta 1)
- KDM4D (lysine demethylase 4D)
- CBR3 (carbonyl reductase 3)
- ACTMAP (actin maturation protease)
- SLC37A1 (solute carrier family 37 member 1)
- BCAR3 (BCAR3 adaptor protein, NSP family member)
- ZNF804A (zinc finger protein 804A)
- RIN2 (Ras and Rab interactor 2)
- HAS2 (hyaluronan synthase 2)
- VEGFC (vascular endothelial growth factor C)
- TGFB1I1 (transforming growth factor beta 1 induced transcript 1)
- PLPP3 (phospholipid phosphatase 3)
- PHF11 (PHD finger protein 11)
- SPHK1 (sphingosine kinase 1)
- ZNF692 (zinc finger protein 692)
- ZFP69B (ZFP69 zinc finger protein B)
- GTF2I (general transcription factor IIi)
- IL17RB (interleukin 17 receptor B)
- ERCC2 (ERCC excision repair 2, TFIIH core complex helicase subunit)
- COIL (coilin)
- MEPCE (methylphosphate capping enzyme)
- KLF11 (KLF transcription factor 11)
- SLITRK5 (SLIT and NTRK like family member 5)
- LMNB1 (lamin B1)
- TNFRSF12A (TNF receptor superfamily member 12A)
- TRMT2A (tRNA methyltransferase 2A)
- PALMD (palmdelphin)
- LIF (LIF interleukin 6 family cytokine)
- LRRC41 (leucine rich repeat containing 41)
- TRIB3 (tribbles pseudokinase 3)
- ZC3H4 (zinc finger CCCH-type containing 4)
- TUBGCP3 (tubulin gamma complex component 3)
- TARBP2 (TARBP2 subunit of RISC loading complex)
- GRPR (gastrin releasing peptide receptor)
- KBTBD4 (kelch repeat and BTB domain containing 4)
- IL4R (interleukin 4 receptor)
- TTC27 (tetratricopeptide repeat domain 27)
- ZNF165 (zinc finger protein 165)
- MACROH2A2 (macroH2A.2 histone)
- ERMAP (erythroblast membrane associated protein (Scianna blood group))
- FST (follistatin)
